GSE235701,GSE261434 2 V 3 ENASIDENIB HUMAN (part 2 of 2)
Homo sapiens, Enrichr library RummaGEO DrugPerturbations 2025

Study: GSE235701, GSE261434
Set type: genes differentially expressed after treatment with a drug or compound
Resource: https://rummageo.com/

Up-regulated or higher, continued:
LCLAT1, EMC10, RPL36AL, CHRAC1, ELAC2, PACSIN3, RTL8B, DIPK2A, CYFIP2, SPTY2D1, GSTT1, PPP1R14C, CCDC117, GLYAT, MAP3K13, NRIP3, DDX49, CCL2, LURAP1L, PPAN-P2RY11, PHPT1, TBX18, RANGAP1, SCLY, RAP1GAP2,
NCEH1, NFE2L3, SLC2A13, RTL10, ISM1, DLX5, JMJD8, ASMTL, RALGAPA1, PBDC1, VAMP2, AMBRA1, MMAB, TMEM47, EIF3E, OVCA2, HLA-E, PCCA, GPS2, VAMP3, TMEM9B, TRAM1, HOXC8, TLE4, NCKAP1,
SIM1, VGLL3, BNC1, HS6ST1, BBLN, PCDHGA4, GAREM1, KCTD11, HSPG2, TTC13, SLC30A3, PITPNM3, ATAD2, C19orf25, DNALI1, KHNYN, ERCC2, CBR1, FDXR, GCNT1, TXNDC12, SMIM7, ECSIT, ALCAM, SPC24,
TYK2, YJU2, RRM1, PCYOX1, FST, QSOX1, TXNDC15, OLFML2B, CACNA2D1, HTR7, DOHH, C1QTNF5, BASP1, TAF2, PSMD12, NR2F2, ADAM9, ZFTRAF1, MMP17, DNAJB1, PLD2, NR3C2, GPC6, SDC3, CERK,
PPP2R5E, SLC25A5, RNF103-CHMP3, SAMD3, ARAP3, RTN1, GSTZ1, OCIAD2, B3GNT2, NAT10, DHRSX, RAP1B, EXOSC2, HINT3, MAP3K5, HOOK2, TMEM107, MYEOV, PIM3, PMPCA, RBMX2, RNFT1, ARHGAP22, ACD, RPAIN,
CCNI, POLH, IFT43, TBC1D1, ZSWIM4, DCTN3, PITX1, EPN2, MOK, TTLL11, SUCLG2, GTF2H1, MTDH, ANO8, THUMPD2, EPS8, CTSC, GMPR2, BOP1, GPX4, RAB3A, MRPL54, NDUFS5, DGAT1, GGA3,
INPP1, SNX18, RERE, SMARCA1, RPL8, ACYP1, MEAF6, ODF2, TMEM18

Down-regulated or lower (1481):
PRAG1, PADI4, LGALS12, UIMC1, NPTXR, TDRD7, TBX20, TGFBI, ZNF443, CDKN2B, AMPH, FDPS, EEA1, NLGN4X, GABRA3, SLC37A1, RELN, ANKRD18A, MYL12B, ZNF607, TMEM97, COL5A3, ZKSCAN5, VSTM4, GCSAML,
NALF2, ATP6V1A, FAM9C, ATP10A, SH3KBP1, CLIC2, CYYR1, NNMT, RBMS2, TRPM2, HLCS, CAV1, ACOT1, SSC4D, PMAIP1, ADAM10, KCNMA1, ZNF836, HNRNPF, PAGE2B, CYSLTR1, SSX2B, INSIG1, NUPR1, KCNQ3,
ATL1, KRT10, DPPA4, BAG1, ABCB11, NNT, ZFP36, CCNYL1, COL16A1, WNT7B, SNAPC1, ZNF730, RNASEL, ZNF175, ZNF134, TNFSF13B, USP33, CNOT6, DSCAM, OAS1, ST6GAL1, RAB27A, TDRP, C1QL2, ZNF90,
TOMM70, SPRY2, NCAPG, CCR1, ZNF813, CNTNAP3, HSD11B1, IGSF1, NPEPPS, IER5, CLPTM1L, MAGEA11, CMTM3, SORL1, MTMR2, GYPC, SLC15A4, CST7, PCLO, ID3, MORC1, ABCC2, SP140, MTMR1, DHCR24,
C1D, SLC5A3, BZW2, RIPK2, ANKRD1, DMKN, PCDHA4, DUSP5, ATP6V0A2, SLC43A3, TSNARE1, CLMN, TCERG1L, SMOX, PIGN, RALGAPA2, MXRA8, LPIN1, SETD3, GABRG3, PLPP4, LRFN5, CA8, KIF20A, ZNF878,
RASEF, EGLN3, MECP2, LCP2, DPY19L3, ASAP3, LDOC1, PTPRM, VEGFB, PGP, GBA3, ZNF283, ZNF469, ASCC3, MN1, RFFL, CARD11, SCG5, CLEC2L, RIMBP2, CCZ1B, PNPLA3, WASF1, KLF9, ZNF417,
RRAGD, EPHX1, ANXA8L1, CD70, HSPB8, REPS1, GALE, FZD7, KLK6, PIGB, MUSK, SDK1, TTYH3, AGAP2, HAUS4, ZNF780A, LAMA1, RET, DYM, SLC26A2, MBOAT7, CSGALNACT1, ACAA2, MSX2, TIRAP,
SLC35F3, NUBP2, PFKFB4, ALPK2, RNF34, ZNF701, RARS1, ASB9, AIFM2, KCNIP1, TTF2, PEA15, AREG, CACNA2D3, SYT16, ETHE1, DLGAP1, LZTS1, EIF3K, PAGE5, GPA33, CCDC25, RNASE1, OLFML1, YME1L1,
GLP2R, DUSP12, REPIN1, RELCH, TNFRSF1A, IDE, SOX12, LASP1, SYTL5, FOXR2, HEY1, TYW3, CDC42BPA, RAB12, THYN1, MAPK9, RDH10, MAGEC2, CACNG7, C17orf75, SPESP1, ADGRF5, PATJ, FAM81A, ZNF227,
AJUBA, PTPN12, PSD4, RAB5IF, FECH, EXTL3, TOP2B, HIF1A, SLC28A3, PAPPA, MYH4, CEP120, TAB2, ADD3, ETF1, LRRC8C, GARIN1B, ZNF200, CHST4, CYRIA, ABLIM3, MTSS2, VGF, SPRED2, TGM5,
SNX10, PDK3, PDPN, MAGEB16, TNFRSF11B, HRH2, TASOR, RPS6KA6, ZNF845, LAMB3, MBD1, KIAA1217, SLC38A1, HOMER2, UBN1, C2orf68, MVK, SPATA31C2, FBXL17, HYCC1, ZNF215, GCNT3, TSHZ1, ARL4C, MAOA,
BHLHE40, SCIN, POLR2J, CENPV, SYNPO, MBD5, PCSK9, UXT, BUD23, CD22, TICRR, IRX1, POGK, PPP1R14A, FNBP1L, FOXN3, BMPR1A, PFKFB2, ZNF682, TMEM158, PRELID1, ZNF724, PRKAG2, ZNF91, HTR1F,
CBX3, MARCHF11, IGSF9B, PHTF1, CADPS, DNASE1, EGR1, DPY19L1, ITGA6, KCNV2, FAM3B, DMRTA1, RHOT2, TXNRD1, GAGE12G, CEP192, TMTC2, RASGRF1, CTIF, HMGA2, SOAT2, KIF7, SOX4, SAMD12, P2RY12,
PRG2, NUP210, OSBPL3, TENM2, C12orf75, VCX3A, TSPAN15, PHC1, ITPKB, EPB41L3, ZNF850, CNNM1, WNT9A, GSG1, CDH4, GPD2, MALSU1, THSD7B, MALT1, LOXHD1, ZNF793, ADGRF4, CTDSPL, CCDC198, TEAD4,
CECR2, IGSF10, PTHLH, RPS6KA1, IL31RA, PPFIBP2, KLK15, NAMPT, C1orf94, POTEI, ANKH, LSAMP, PKN3, SAA2, HKDC1, ERGIC1, FSCN1, GLIS3, FOSB, MYO5B, ATP5PF, ARHGAP28, ZNF263, LAMA2, POU4F1,
FUBP1, FAM174B, LIFR, SEH1L, MSX1, CT45A10, EBF2, CD4, NDN, SERINC2, METTL8, ADAT1, POLA1, TRIB2, SPCS1, PRKX, OR14L1, MSMO1, USP14, XAGE2, PROSER1, CD24, IGFBP7, PTPRR, CTBP2,
NOTCH3, NLRP5, ARHGDIB, ATP8A2, RAB27B, ZIK1, GET4, SEMA4D, ZNF287, KIF5C, PAGE2, B3GALNT1, TLR6, ACTR1B, NPTN, AVPR1A, VEZF1, VAV3, ZBTB14, AP1S1, TP53, HDGF, BMP7, HSPA4, AKR1C2,
NFE2L2, PHLDA1, EFNB1, CCNDBP1, PHGDH, PDGFB, ADGRD1, NALF1, PSD3, WBP11, CRISPLD2, CCDC122, NME7, SSX3, FHOD1, OTULINL, EXOC3, KIF21B, TYMS, IL7R, CDH11, ATP1B1, APBB1IP, TGFB2, MYL12A,
MAGEB1, PHF14, METTL21A, ABCB6, CASP1, NPRL2, FKBP1A, ZNF12, SEMA3E, CT83, STK32B, M6PR, LOC102724023, CD244, SSBP2, PPP4R1, NF1, DMD, GTF3C6, DCBLD2, SPMIP4, NHSL3, SMOC2, VPS4B, PCYT2,
SLAMF7, NME5, PDK4, JHY, CLEC11A, OAS3, ZNF550, CSAG1, GNG2, PARVA, GUCY1A2, BCL2, FBLN2, RARA, PPIP5K1, XKR6, ZNF22, TPBG, KRABD1, BMP4, MCAM, PRKN, EMILIN1, NCK2, BFSP1,
ZNF160, LRRC17, TCAF1, MBOAT1, ANKIB1, TSPAN7, ZNF135, OXTR, RFX7, ZNF334, GDPD5, CT45A1, L1CAM, FGF1, UBTD2, AFG3L2, SULT1C4, SCD, C19orf33, WWOX, RUSC1, NRSN2, WNT7A, ADAMTS16, LIMCH1,
HMGCR, RBMXL1, NARS1, STARD4, RAB6A, CHMP1B, LACC1, RPL10L, DYSF, LMCD1, GOLGA8H, SRPX2, USP9X, RAD51C, UBE2QL1, SUSD2, SLC7A2, EIF1AX, RBM24, FLOT2, ORAI2, ZNF3, MYH15, KDM5C, ZNF480,
MMAB, BEX3, TRO, TMEM233, S100A2, FTH1, ALPP, TMPRSS3, CD276, TEX13D, VEGFA, MCL1, GALNT15, GBP5, CTAGE8, CALN1, GNE, PARD3, CSF1R, TP53TG3F, TOM1L1, KSR2, KCNK10, EDNRB, RHOJ,
SCAND3, CYTH1, KPNA5, NEDD4L, DGKG, DMXL2, PRPF40B, NDRG3, NTF3, CXXC1, PNMA2, UFC1, KRT75, CCKAR, ZNF41, TRIM2, RUNX2, ATXN7L3, DCAF4L2, ELOF1, HAUS6, PADI1, CAMK4, NCALD, GPSM3,
SASH1, SIGLEC7, MGST1, MROH2B, EPB41L4B, SFMBT2, S100A10, SORCS3, RAB11FIP3, TOMM6, SLC6A1, DLAT, SLC35F2, MAPK3, ZNF268, HMGCS1, LOC102724428, ZNF703, CTRB2, SLC46A3, KY, ADD2, ADAMTS15, ZNF772, SIPA1L2,
ATRX, SMAD4, ZNF528, TNFRSF21, TRMT6, RBCK1, B3GLCT, ADAMTS12, PEG3, DTX1, SNX19, PER3, FAHD2B, AKR1B1, EARS2, STC2, THBS2, PTGR1, SDC2, SFRP1, LGR5, SALL1, BDNF, SMYD2, SYK,
IFT46, NOP16, ZNF506, CMBL, FADS2, SSX5, FGF16, ACO1, PLIN4, FOXA2, PIK3C3, ID4, EIF3B, RPS26, MTF2, CYBRD1, STAG3, DNAJA1, COL1A1, MTMR9, TANC1, AUTS2, PGAP4, NAP1L2, SLC71A2,
HYI, TMEM45A, PORCN, ST3GAL5, RSPRY1, ITGA10, CES1, FBXO41, THBS1, AGTPBP1, PIK3R3, IDH1, CT47A12, KLHL4, F11R, TDRD9, TTR, PKD1L2, TMPRSS4, B4GALT6, KRT3, CLCN4, STAC, KLKB1, COL5A2,
TMEM273, FES, MROH6, UNC80, ANOS1, PTGFRN, ANKRD12, DSTN, USF3, HIBADH, NR3C1, TPD52, DISC1, SYNJ2, MARCHF9, ARHGEF35, UCK1, ZCCHC2, MLLT11, ZNF525, PROX1, PCDHGB5, SAGE1, RYR3, LPL,
NKX2-5, KRT81, LOC102724560, PTPRB, KLF4, SHTN1, CCN4, PDGFRB, DOCK1, NTM, PDE4D, PHACTR2, S100A3, ILDR2, PPIC, ZNF69, TMEM26, HHIP, PODXL, NHSL2, ANXA6, SLC20A1, DPYSL2, NFATC1, ITGA1,
NT5E, CELF2, PSG4, ZNF28, PNMA5, ARSD, ADIPOR2, FAM9A, CERS6, ZNF667, EMP2, IPO8, KIF26B, PIR, TMCC3, KCNA1, AOPEP, NTRK2, FLRT2, JUN, UBE2G2, PARG, GSDME, FRK, ZNF761,
MYH10, MUC15, GXYLT1, IDS, ACLY, MBNL3, BAIAP2L1, CHML, GPRC5C, PYCR1, PTCD2, ARHGEF28, AMIGO2, PURA, HS6ST3, NRG1, CPPED1, PTGS1, GSTM3, CPEB2, CENPH, PTPRE, GCLM, KIF26A, TRIM36,
MASTL, TMEM164, PCDHGC3, OR2W3, ZIM2, SV2A, ZNF257, SNX13, POGZ, WDR72, MMP16, TBX3, ELL2, TLK1, PRNP, SCUBE1, HAO1, PPARG, ATF3, VAT1L, DTD1, AGR2, KIAA0040, TRIB1, LATS1,
XAGE1A, GAGE13, RASAL2, SYBU, SNRPN, EHD3, SMARCA2, SPATA6, POU2F1, CYP51A1, SYT13, JADE3, MPG, MYRF, PROCA1, SLC1A3, TGFBR1, MAGEA1, ANKRD35, RPA3, KCNJ6, TAGLN, PHEX, IRAK1BP1, KISS1,
SPATA16, PHACTR1, TRIML1, ERG28, MED14, NPTX2, UCN2, PCNX2, KCNK5, S100P, TPTE, CRACD, PCDHB11, ELMO1, LRP8, RNF216, IL6R, CXXC5, CCN2, CANX, TKT, PRSS2, CFAP410, CACNA1E, GSTM4,
DBI, AP2B1, RAB31, ZNF157, ADRB2, YIF1B, TEX29, KCNK1, GFRA1, ZNF518B, BHLHE41, SPRED3, SCAF8, STS, BEND4, PRKCB, LDB2, FAN1, MEAK7, PPIP5K2, EIF4EBP2, SH3RF2, CFI, ZNF560, MEIS2,
EDA, ATP11A, CPVL, CPA4, ZNF516, SLC25A23, IGF2BP2, ZNF367, ZNF816, RGPD1, AK5, CHRDL1, PTER, PTPRN2, PRKAA2, PAIP1, PASD1, TRIM6-TRIM34, MMP1, APBA2, TBXAS1, HCN4, CA13, PAPPA2, GALNTL6,
SLC9A8, SMAD2, CD33, FMO3, MCF2L, LNX2, STC1, SMG7, TOX4, DPEP2, DNAH6, METRN, SC5D, ALX4, ADGRG1, TMEM179, CHD7, NID1, EPAS1, LRRCC1, ZNF347, GDA, ANO5, CDK5, ZNF641,
ID1, AHCYL1, SLC22A3, NACAD, ENAH, CNTNAP3B, IL11, BNIP2, PIP4K2B, TM9SF3, IVNS1ABP, ATP8A1, F3, SLC30A8, USP43, RORA, APOBR, AFAP1L1, SUSD5, CYP27A1, KLF6, SCRN1, SOD3, ZNF569, ITPR2,
ADGRG6, PCDHB16, PUDP, FLNB, SFXN2, SARAF, TEX11, ZC4H2, MICA, MPPE1, ARMCX5, ACKR3, FAM20C, TIE1, DIAPH2, ADAMTS20, HEY2, SPTB, TOMM7, INTS6L, SPTA1, HECW1, GSPT2, KRT80, MAGEC1,
STARD9, LOXL3, GOLGA6L10, ENPP4, ARHGAP9, MED12L, BLVRA, MYL6B, VCAN, ST8SIA2, ABCC3, SH3PXD2B, PKP1, FAM110B, WDR55, SPRING1, RYBP, PLXNA2, SH3D19, ZNF532, HS2ST1, NPFFR2, P2RX7, GOSR2, MAGEA6,
TBX5, RBAK-RBAKDN, PLEKHA5, NIPSNAP2, CYTH3, FASN, AASS, CCNJL, ANO6, SSX2, GPAT3, FTSJ1, CACNA1A, GLI2, ZNF33B, EPHB4, GBX2, SHANK2, STXBP2, LXN, TUBA3C, NCF2, CSPG4, LMBR1, IGFN1,
RBM47, PDGFA, PPP1R9B, FAM171A1, MMP2, PDPR, NAP1L3, FBXO25, PDHA1, ZFP42, OPHN1, ZNF600, OSBPL7, DGAT2, PPP2R2B, VIPR1, PDLIM1, FOS, FAXC, GAGE1, SLC14A1, FAM135A, DR1, TFRC, TSC22D2,
TLR4, BMPR1B, FRMD3, OSMR, ZNG1E, AKR1C1, RNF157, CACNG8, ALDH7A1, SUPT4H1, NHS, ITGA11, ITGAD, MCCC1, TNRC18, BEND2, SIGLEC15, KRT79, NQO1, CALB2, UNC13D, RPS6KA3, RAB20, SPATS2, ZNF699,
SEPHS1, IREB2, SPATS1, PHKB, KMT2C, PAG1, RNF38, CRYBG1, MAGEB17, EYA4, KCNK6, BMF, GAGE10, MMD, KDELR2, VAX1, NME8, SLC39A14, DOCK10, MPZ, MCTP1, OCA2, PDPK1, MDFIC2, RNMT,
GLI3, SEC22C, KCNH1, DHCR7, SH2B3, RHOXF2B, PPP2CB, TFAP2C, FCGBP, SLC6A6, PLPP6, ARG2, EFEMP2, LARS2, WNT5A, GSR, MAML3, POLR1F, BAZ2A, F13A1, PLCE1, SPATA18, FGFR2, KDSR, RBM20,
MAGEB2, ACSS3, CSAG2, PTPMT1, CLTCL1, OPRK1, MEIS3, CD109, HOXA9, NSDHL, CFAP251, SYTL3, ADCYAP1, DIP2B, OSBPL9, TASOR2, CCDC8, TRIML2, PLEKHA7, PTPRF, TOMM20, FBN2, PRKAR2B, STRBP, EXOC2,
LHCGR, RNF17, TEX13C, ZNF229, CNIH3, VCX, KIF16B, ZFX, PEX6, WIPF1, TGFBR2, MTUS1, PANK1, ITFG1, SLC23A1, CHLSN, ARRDC3, PAGE1, RPSA2, OR2AG2, OGFRL1, ARHGEF5, ALPG, IRS2, TIAM1,
CSMD1, RNF217, SLC1A7, DGKA, CARMIL1, PRKAG3, ATP5F1A, NTN4, PDZD8, NDUFV3, C5orf58, SPARC, IRX2, LBR, WDR7, TNIK, TEK, HRNR, BEND7, CYP2C19, TRIM58, MVD, PTPN14, ARHGAP30, GRIP2,
MITF, JAG1, RHOBTB3, ZNF582, DAPK1, RAB17, RMI2, DSC3, TMEM63C, NPY4R2, VAMP8, FCHO1, SEMA6B, DHRS9, XAGE3, SFRP2, JCAD, ZNF638, HS6ST2, MAGEA12, AKR1B10, ITSN1, ZDBF2, PCSK7, TRHDE,
TMEM132D, OSBPL10, ZNF467, NXPE3, ESRRA, ACACA, LDLRAD4, CYP4F11, ZNF44, FHIP1A, SOCS3, MSRA, ZNF521, TSC22D1, UBL4A, STX1A, HSD17B7, ARHGEF10, PRSS23, HOXB4, CD1D, UBE2E3, SLCO4C1, OLFML3, TECPR1,
ZNF423, DCDC2C, ERMP1, USP7, DDAH1, DOK2, SYNJ1, ADGRE1, C8orf58, NIBAN1, KIAA1549L, DUSP22, DSG2, EPHB6, KDM5B, KRR1, MAT1A, NCAM1, EXOC3L2, ABCA13, LIN28B, NMT2, NRAS, DGKK, ADAM23,
SRPX, POPDC3, PLXNA4, APAF1, ATOSB, NUDT19, ATP2A2, ALDH2, PRKRIP1, ZNF280A, ZNF320, ENTREP2, HACD1, AOX1, FAM178B, TNPO1, HHAT, GLCE, MAN1A1, RNF144A, PLAAT3, DUOXA1, TRIB3, ZNF681, CCDC69,
AFAP1L2, CCDC152, SNX7, HEXIM2, WWC3, VAPA, KRT86, SERTAD4, SERPINB7, ZFP28, ZNF45, BMP2K, PTPN13, COL7A1, MINDY1, COL15A1, ITGAX, DNAJC15, LRATD2, CTNND2, CPLANE1, ZNF239, MGMT, NCKAP5, SESTD1,
CDYL2, TM7SF3, VLDLR, SLC22A23, HOXB2, GPR143, DOP1B, COL13A1, GRAP, EIF2AK1, OSTN, STT3B, PRKCH, C1QTNF6, PMS2, SERPINB6, FAT2, BOC, FDFT1, ITGA3, SSPN, MAGED4, FBXO4, KRT6B, MYORG,
WAS, SLC12A8, WDR3, POGLUT3, ANKRD30A, GAGE12F, SSX1, PLS1, STK33, SQLE, MRGPRX4, PPP3CB, MATK, COL4A6, LPAR5, CNTNAP4, ZNF488, BCL11A, LRRC20, CAMK2G, ORMDL2, FGD5, CLU, GAGE2A, ZNF471,
PGM2L1, SLC25A13, CD163L1, SPATA31D1, PREX1, PRAME, RAP2A, MYH2, KLHL5, SH3GL2, PAWR, SYT9, PRR5L, COL17A1, CXCL10, SMAD7, DDX53, POTEF, TESPA1, TXNL1, PRKD2, LRRC63, PTCH1, PTPN20, ZNF496,
SPIN3, ADGRG2, ZNF395, PIWIL1, MRTFB, GLI1, TLE1, DNAAF9, PLAAT1, AGPS, SIRPG, FRMPD4, MAL2, QPRT, HAUS1, ZNF664, ZNF595, LMBRD2, AP1S2, CDKN2A, PTTG1IP, PRICKLE1, ARPP21, TSC22D3, KRT18,
EGFLAM, DENND2A, FAM9B, ANKRD44, DUSP6, SLMAP, MTG2, PCYT1B, CDA, MYH8, LRP5, LRRC38, TBL1X, RYR2, STX3, CAV2, APLN, HMX2, MAGI3, FBXL7, SLC25A43, CERS2, DUSP2, SMCHD1, DCAF17,
IDI1, DUSP4, FLT1, SHROOM2, NRCAM, AEN
